Gene set: BRD-K28296557_Akt inhibitor IV_H1299_6.0_h_10.0_um
Species: Homo sapiens
Database: Harmonizome dataset LINCS L1000 CMAP Signatures of Differentially Expressed Genes for Small Molecules
Set type: small molecule perturbation
Association: gene-small molecule associations by differential expression of gene following small molecule perturbation
Measurement: gene expression by L1000 assay

Increased expression (103):
- 1060P11.3
- ADM (adrenomedullin)
- AEBP1 (AE binding protein 1)
- ALDH1A2 (aldehyde dehydrogenase 1 family member A2)
- AMFR (autocrine motility factor receptor)
- ATF3 (activating transcription factor 3)
- ATF4 (activating transcription factor 4)
- ATP8B1 (ATPase phospholipid transporting 8B1)
- BAG3 (BAG cochaperone 3)
- BGN (biglycan)
- C1R (complement C1r)
- C5 (complement C5)
- CADM1 (cell adhesion molecule 1)
- CALB1 (calbindin 1)
- CASP2 (caspase 2)
- CCN1 (cellular communication network factor 1)
- CCNL1 (cyclin L1)
- CD69 (CD69 molecule)
- CDC42 (cell division cycle 42)
- CDKN1C (cyclin dependent kinase inhibitor 1C)
- CH25H (cholesterol 25-hydroxylase)
- CHAC1 (ChaC glutathione specific gamma-glutamylcyclotransferase 1)
- CHORDC1 (cysteine and histidine rich domain containing 1)
- CISH (cytokine inducible SH2 containing protein)
- COCH (cochlin)
- CXCL8 (C-X-C motif chemokine ligand 8)
- DDIT3 (DNA damage inducible transcript 3)
- DDIT4 (DNA damage inducible transcript 4)
- DNAJB1 (DnaJ heat shock protein family (Hsp40) member B1)
- DUSP1 (dual specificity phosphatase 1)
- EGR1 (early growth response 1)
- EGR2 (early growth response 2)
- EGR3 (early growth response 3)
- EIF2S3 (eukaryotic translation initiation factor 2 subunit gamma)
- EIF5A (eukaryotic translation initiation factor 5A)
- FASTKD5 (FASTK mitochondrial RNA regulator 5)
- FGG (fibrinogen gamma chain)
- FLRT3 (fibronectin leucine rich transmembrane protein 3)
- FOLR1 (folate receptor alpha)
- FOS (Fos proto-oncogene, AP-1 transcription factor subunit)
- FOSB (FosB proto-oncogene, AP-1 transcription factor subunit)
- FOXO3 (forkhead box O3)
- G0S2 (G0/G1 switch 2)
- GADD45A (growth arrest and DNA damage inducible alpha)
- GADD45B (growth arrest and DNA damage inducible beta)
- GUSBP3 (GUSB pseudogene 3)
- HILPDA (hypoxia inducible lipid droplet associated)
- HMGCS1 (3-hydroxy-3-methylglutaryl-CoA synthase 1)
- HMOX1 (heme oxygenase 1)
- HNRNPH1 (heterogeneous nuclear ribonucleoprotein H1)
- HNRNPL (heterogeneous nuclear ribonucleoprotein L)
- HSPA1A (heat shock protein family A (Hsp70) member 1A)
- HSPA5 (heat shock protein family A (Hsp70) member 5)
- HSPA6 (heat shock protein family A (Hsp70) member 6)
- HSPH1 (heat shock protein family H (Hsp110) member 1)
- IER2 (immediate early response 2)
- IFRD1 (interferon related developmental regulator 1)
- INSIG1 (insulin induced gene 1)
- ITGAM (integrin subunit alpha M)
- JMJD6 (jumonji domain containing 6, arginine demethylase and lysine hydroxylase)
- JUN (Jun proto-oncogene, AP-1 transcription factor subunit)
- JUNB (JunB proto-oncogene, AP-1 transcription factor subunit)
- KLF6 (KLF transcription factor 6)
- KLHL24 (kelch like family member 24)
- LRRFIP1 (LRR binding FLII interacting protein 1)
- LXN (latexin)
- MAFF (MAF bZIP transcription factor F)
- MAPT (microtubule associated protein tau)
- MCL1 (MCL1 apoptosis regulator, BCL2 family member)
- MEG3 (maternally expressed 3)
- NDRG1 (N-myc downstream regulated 1)
- NEAT1 (nuclear paraspeckle assembly transcript 1)
- NFAT5 (nuclear factor of activated T cells 5)
- NFIL3 (nuclear factor, interleukin 3 regulated)
- NUTF2 (nuclear transport factor 2)
- OPHN1 (oligophrenin 1)
- PDE4C (phosphodiesterase 4C)
- PHLDA1 (pleckstrin homology like domain family A member 1)
- PHLDA2 (pleckstrin homology like domain family A member 2)
- POLR1D (RNA polymerase I and III subunit D)
- PPP1R15A (protein phosphatase 1 regulatory subunit 15A)
- PTPRO (protein tyrosine phosphatase receptor type O)
- RCBTB2 (RCC1 and BTB domain containing protein 2)
- RECK (reversion inducing cysteine rich protein with kazal motifs)
- RELN (reelin)
- REPIN1 (replication initiator 1)
- RHOB (ras homolog family member B)
- RHOBTB3 (Rho related BTB domain containing 3)
- RRP8 (ribosomal RNA processing 8)
- SCD5 (stearoyl-CoA desaturase 5)
- SLC25A16 (solute carrier family 25 member 16)
- SLC27A3 (solute carrier family 27 member 3)
- SLC35F2 (solute carrier family 35 member F2)
- SRSF6 (serine and arginine rich splicing factor 6)
- SSR3 (signal sequence receptor subunit 3)
- STT3A (STT3 oligosaccharyltransferase complex catalytic subunit A)
- TRIB3 (tribbles pseudokinase 3)
- WSB1 (WD repeat and SOCS box containing 1)
- XBP1 (X-box binding protein 1)
- XIST (X inactive specific transcript)
- ZFP36 (ZFP36 zinc finger CCCH-type)
- ZNF586 (zinc finger protein 586)
- ZNF721 (zinc finger protein 721)

Decreased expression (61):
- FCGBP (Fc gamma binding protein)
- TMEM158 (transmembrane protein 158)
- GCLM (glutamate-cysteine ligase modifier subunit)
- RFTN1 (raftlin, lipid raft linker 1)
- ADIRF (adipogenesis regulatory factor)
- SRC (SRC proto-oncogene, non-receptor tyrosine kinase)
- TCN1 (transcobalamin 1)
- MARCKS (myristoylated alanine rich protein kinase C substrate)
- ZBTB35 (zinc finger and BTB domain containing 35)
- BASP1 (brain abundant membrane attached signal protein 1)
- CA2 (carbonic anhydrase 2)
- SNN (stannin)
- NQO1 (NAD(P)H quinone dehydrogenase 1)
- CXCL10 (C-X-C motif chemokine ligand 10)
- MARCKSL1 (MARCKS like 1)
- PPP2R5E (protein phosphatase 2 regulatory subunit B'epsilon)
- CLEC3B (C-type lectin domain family 3 member B)
- PLK1 (polo like kinase 1)
- ANXA4 (annexin A4)
- TM4SF1 (transmembrane 4 L six family member 1)
- SYNM (synemin)
- S100A8 (S100 calcium binding protein A8)
- IFIT1 (interferon induced protein with tetratricopeptide repeats 1)
- SORL1 (sortilin related receptor 1)
- DUOX2 (dual oxidase 2)
- PSCA (prostate stem cell antigen)
- CIRBP (cold inducible RNA binding protein)
- DCAF6 (DDB1 and CUL4 associated factor 6)
- CBLB (Cbl proto-oncogene B)
- CLCA2 (chloride channel accessory 2)
- DAPK1 (death associated protein kinase 1)
- PLAC8 (placenta associated 8)
- KRT7 (keratin 7)
- ADAMDEC1 (ADAM like decysin 1)
- ATP6AP2 (ATPase H+ transporting accessory protein 2)
- PFN2 (profilin 2)
- H2AZ1 (H2A.Z variant histone 1)
- PRKACB (protein kinase cAMP-activated catalytic subunit beta)
- ADRB2 (adrenoceptor beta 2)
- SLC38A1 (solute carrier family 38 member 1)
- SLC39A8 (solute carrier family 39 member 8)
- SORBS2 (sorbin and SH3 domain containing 2)
- PRKCH (protein kinase C eta)
- GSTM3 (glutathione S-transferase mu 3)
- PEA15 (proliferation and apoptosis adaptor protein 15)
- CYBRD1 (cytochrome b reductase 1)
- S100A9 (S100 calcium binding protein A9)
- SDHC (succinate dehydrogenase complex subunit C)
- SCGB2A2 (secretoglobin family 2A member 2)
- KRT17 (keratin 17)
- HPGD (15-hydroxyprostaglandin dehydrogenase)
- HERC6 (HECT and RLD domain containing E3 ubiquitin protein ligase family member 6)
- PCNA (proliferating cell nuclear antigen)
- PKIG (cAMP-dependent protein kinase inhibitor gamma)
- AMIGO2 (adhesion molecule with Ig like domain 2)
- GPX2 (glutathione peroxidase 2)
- DNAJC12 (DnaJ heat shock protein family (Hsp40) member C12)
- ATMIN (ATM interactor)
- DNTTIP2 (deoxynucleotidyltransferase terminal interacting protein 2)
- S100P (S100 calcium binding protein P)
- CKB (creatine kinase B)
